Organism: Homo sapiens
Source: Harmonizome dataset NIBR DRUG-seq U2OS MoA Box Gene Expression Profiles
Set type: drug perturbation
Association: gene-drug perturbation associations by differential expression of gene following drug perturbation
Measurement: gene expression by RNA-seq

Increased expression (1):
PQBP1

Gene set: BF-72-LI04_0.01uM
Dose=0.01uM, CID 44327160, DP-IV) Inhibitors;DPP-IV;Dipeptidyl Peptidase IV (CD26 targeting DPP4 (Novartis, 44327160)
Link: https://pubchem.ncbi.nlm.nih.gov/compound/44327160
